# EGFR.MAPK14 CPC006 A549 24H:BRD-K68336408-001-04-2:56.78

Organism: Homo sapiens
Source: KEA3, L1000FWD kinase drug targets library
Content: genes that change under drugs that target the kinase (L1000)

Genes (481):
FBN2, CYP1A1, BSCL2, SEC23B, EIF2AK3, MPC1, LYN, GPRC5A, SLC38A1, PTPRZ1, SERPINE1, CCR7, FXYD3, TMEM39A, GOLPH3L, AKR1C3, RGS2, DHDDS, SLC35A2, H2BC5, SLC35B1, NR2F2, VCL, TIMM17A, DPYSL3,
PCLAF, SCD, JMJD6, PLA2G2A, NPY1R, SWAP70, DEPTOR, SACM1L, SOX10, BET1, FHL2, ANXA3, IFI44L, HMGB1, RAB17, ITGAE, IGFBP4, CD74, MXI1, RAMP1, CCNI, ENOPH1, KRT7, AKR1B10, NRIP1,
NT5DC2, FAM8A1, CLIC5, MFSD1, WASHC4, CXCL10, LMNA, GRIA2, FLNA, NDNF, TPPP3, AKR1C1, PALLD, HACD1, GPC1, HERPUD1, CENPU, CCDC85B, SHQ1, TNS1, ADGRE5, STMN1, CSTA, TLE1, COCH,
GSTM3, NME4, TTC1, PRG2, ICMT, PI3, TGFBI, BAZ1A, SEC63, KDELR2, FTO, NBR1, ELOVL2, NFIB, ARMCX3, SFTPA2, MSMO1, WSB2, TFB2M, CCL2, TSPAN12, C1R, MAGEA12, YKT6, BCL3,
NME5, BNIP3L, ATF6, ME1, CAMK2N1, CUX2, XPNPEP1, IGF1R, SRPRB, TXNL4B, LTF, OPN3, CCN2, CDK1, SPARC, MAFB, GOLGB1, DRC9, DUSP22, SLC33A1, UCP2, MMP7, NUCB2, HMGA1, CUX1,
EPHB2, ANPEP, LTB, IVNS1ABP, PPIB, MECOM, TXNDC15, COPA, FADS1, CCND2, SH3GLB1, IGFBP5, ZDHHC11, OLFM1, ALDOC, NETO2, TFPI, PHLDA1, P4HTM, ZWINT, RRM2, HMOX1, ETS2, PRKAR2B, SERPINB5,
MAGED1, JAM3, TCAF1, TOP2A, CDKN2C, CYB5A, ADA, SLPI, SERPINB4, PJA2, CCN1, PTBP3, GTPBP8, PDXDC1, HGF, MYCBP, TIMELESS, GPNMB, TFRC, TMEM158, COL1A1, RER1, AHCY, DLC1, MT1F,
COLEC12, KDELR3, ISCA1, FOXM1, FAM171A1, CTTN, TOMM34, TGM2, TCN1, HOXC6, POU2AF1, ACAT2, CXCL8, PMP22, MAOB, MAGEA6, CDKN1C, KRT19, NRCAM, TMEM231, H2AX, DNALI1, ACLY, CREB3L2, NAP1L3,
LCMT1, ATP6AP2, ATP6V1D, F2R, H1-2, TM9SF2, CCDC28A, CENPF, ID3, H2BC9, ASS1, CADM1, IGFBP3, H2AZ2, CETN2, HOXB6, RBMS1, SLC20A1, PAIP2B, G6PD, YME1L1, SINHCAF, CARS1, TRIM16, ROBO1,
DDB2, HOPX, LMCD1, MYO10, EHD3, SCGB2A2, MAGEH1, CCNG2, HARS1, UQCRH, CALU, CD69, DSP, MARCKSL1, SRP54, FEZ2, ARHGEF4, ACTN1, NEFH, CDC25B, CYP1B1, INHBB, PRDX2, SLC1A4, ALDH3A1,
FKBP11, ENG, TSPAN4, WEE1, TNFAIP2, MRPS16, IK, BASP1, AP2A2, HOXB7, SLC2A5, PMM2, FZD5, KYNU, FABP5, GALNT7, DAP, HSP90B1, TMED2, PBK, ARF4, CASP7, ACTB, EMP1, SRPRA,
REG1A, YIPF2, HIBCH, EXOSC4, ICAM3, LRRC59, FABP4, EFEMP1, LAMP3, FN1, YBX3, TNFRSF1A, CAV1, IGF2BP3, FKBP14, TP53I3, TM4SF1, IGFBP2, IL15, TXNIP, ARHGDIB, PLCB4, BIRC3, SFN, SMARCC2,
IRF7, SEC24A, MYBL2, ABCC1, ARL4C, CPT1A, TNC, ZNHIT1, ENPP1, SYNM, IQCK, CCPG1, CCND1, NEDD9, NPIPB3, SEC24D, LEF1, TWIST1, TACSTD2, NDN, SLC25A46, CLINT1, LTN1, AMIGO2, LRRC47,
OSBPL2, IFITM1, NANS, ARL1, TGIF1, SCUBE2, PIH1D1, LZTFL1, NME7, JUNB, SORD, GEM, ARFGAP3, PRC1, FOSL1, GBP1, MMUT, TMCO1, ARPC1B, SEC13, AKR1C2, MAGEA3, MTA1, THBS1, SEC22B,
KLK10, PDHB, ANXA2, SPINK1, PIR, IL13RA1, NNMT, NQO1, S100A10, SLC46A3, CHPF, PRKAR1A, SFTPB, MRPL18, TRAK2, SIM2, TIMP3, INSM1, MTF2, TCL1A, SPP1, RAB11FIP1, YTHDF1, NECAP1, DLK1,
IFT25, TTC3, RELB, TP53BP2, YIPF3, MARCHF6, TSKU, CXCL1, IFT20, PRDX4, RBKS, WIPI1, KRT8, BID, TMEM164, PEG10, IL7R, BHLHE41, MAN1A2, EFHC2, VKORC1, TNFRSF1B, FTSJ1, COASY, ALDH18A1,
CD24, DERL1, PSTPIP2, IFIT1, DNAJB9, TPX2, TMEM45A, FOS, KPNA3, TMEM97, THBD, SERP1, FAM114A1, GOLGA3, SOX4, ID1, MYC, XYLT1, TIAM1, HYOU1, HSPA13, BAG2, HMGB2, MANF, VAMP3,
ETF1, PDS5B, IL32, EPN2, DNAAF11, NPRL2, CLDND1, FSCN1, TBC1D4, SMAD3, SSR2, RRP12, FAT4, UGCG, MMD, SFRP1, CTH, RARRES1, LIF, CCDC47, S100A2, BPIFA1, KLF4, CFD, SNAP23,
EPHA2, ATP5PF, SMAD6, SLCO1B3, PRRC1, SSR1, KRT17, S100A7, PLAU, NFE2L3, TCF3, UBE4A, LAMB1, H2BC12L, ADM, BBX, BSDC1, YIPF5, SIGLEC1, TMPRSS3, TMED9, SCNN1A, REG1B, RAB31, FOLR1,
RPS6KA1, NFKBIA, FJX1, PLAC8, ADI1, CTSE
